ZNF790
Homo sapiens, CM4AI KOLF21J CRISPRi Gene Perturbation Atlas, Harmonizome

Up-regulated genes (234):
ACBD4, ADAMTSL2, AGBL1, AIPL1, AK8, ANGPTL3, ANKRD30B, ANKRD60, APOBEC1, APOBEC2, ART1, ATOH8, ATP1A4, B3GALT2, BAHCC1, BECN1, BMP3, BPIFB4, BPIFC, BRICD5, BRINP3, BTG4, C1GALT1C1L, C20orf144, C6,
CAPN14, CASQ2, CBX8, CCDC157, CCDC83, CCR7, CD70, CD96, CELA1, CETN1, CFHR3, CHCT1, CIMIP3, CISD1, CLEC18B, CLIC3, CMIP, CNDP1, CPN1, CSNK2A3, CST4, CX3CL1, DBF4B, DCT, DEFB109B,
DENND2D, DGKB, DNASE1L2, DNLZ, DPPA3, DYRK4, EEF2KMT, EFCAB12, EGR1, ELAVL4, EMCN, EPCIP, EPHB3, EPS8L1, EQTN, ESRRG, EXOC1L, EXTL1, EZHIP, FAM107A, FAM151A, FBXL15, FBXO44, FGF6, FMO1,
FOSB, FRY, GART, GCNT3, GDF10, GJA4, GJB4, GLUD2, GMNC, GNG13, GNG8, GOLGA6C, GUCA1C, HAVCR1, HCRTR2, HSD3B7, HTR1B, IKBKE, IL4, INHBB, IPO9, IQCB1, IQGAP1, ITGB2, KCNA3,
KCNE4, KCTD14, KCTD5, KLHL1, KLHL41, KLK14, KLRC1, KRT3, KRTAP12-1, KY, LCN12, LEF1, LMNTD2, LOC124900192, LSM1, MAP3K9, MAST1, MBLAC1, MC5R, MEIOSIN, MFAP3L, MORN5, MRC1, MTUS1, MYH7,
MYO1G, NDUFS1, NFATC2, NFILZ, NR2E3, NRROS, NTRK2, OR10AG1, OR11H4, OR2A5, OSGIN1, OTP, PACSIN2, PADI1, PAPSS2, PCDHB13, PCSK1, PDE6C, PDE7B, PDHA1, PERM1, PIWIL1, PJVK, PLCXD3, PLEKHD1,
POLR2I, POSTN, POTEJ, POU2AF1, PPP1R13B, PROM2, PRR14L, PRSS41, PRSS55, PSAT1, PSMA7, RBM24, RBP4, RFPL3, RFX6, RHEBL1, RIMBP2, RNF14, RNF224, ROPN1, RTCA, S100G, S100Z, SAV1, SEC14L3,
SERPINB3, SIRPB1, SLC12A8, SLC34A2, SLC46A3, SLC51B, SLC6A1, SMC1A, SNTG1, SOHLH1, SOSTDC1, SPART, SPDYC, SPDYE17, SPMIP11, SPRY1, SRCAP, SRL, SRPX2, STING1, STRC, STXBP3, SYNGR4, SYNJ2, TAFA3,
TAS2R46, TBC1D30, TBX21, TCERG1L, TEKT2, TEX52, TEX53, TFDP2, TGM6, TIGD7, TMC2, TMCO2, TMEM213, TMEM71, TNNI1, TRAF3IP3, TREH, TRIM10, TXLNB, UBE4A, UGT1A8, UNC5CL, USP33, VAPA, VCX3A,
VWA3B, WDR53, XKR4, ZBTB41, ZNF257, ZNF263, ZNF668, ZNF682, ZNF98
